Screen: Genes whose KO restores resistance to PARP inhibitors in an RNASEH2 mutant in hTERT-RPE1, Mutation: RNASEH2A (ETG0535) KO|  Talazoparib 50 nM
Species: Homo sapiens
Database: BioGRID ORCS
Description: KO of the hit gene results in increased proliferation in the presence of Talazoparib in an RNASEH2 mutant
Cells: hTERT-RPE1 (Retinal Pigment Epithelium Cell Line)
Setup: Drug Exposure, 18 Days, Mutation: RNASEH2A (ETG0535) KO|  Talazoparib 50 nM
Phenotype: response to chemicals
Library: TKO (Toronto Knockout) v1 (CRISPRn, knockout, Cas9)
Format: Pool, positive selection
Genes scored: 17237
Analysis: MaGeCK
Hit criterion: Score.2 (p-Value) < 0.05
Study: Zimmermann M (2018), PMID 29973717

Hits (966):
AHR, KEAP1, TAOK1, PARP1, PDCD10, ARHGAP29, NF2, SNRPD2, NPC1, L3MBTL3, LRWD1, CBL, KCNK10, MPDZ, HOXC10, ITGB1, EPS8L1, CRYBG2, MSX2, FAP, TRPC4, MSR1, NDFIP1, SLC18B1, CRYL1,
SMCO2, KRT80, GBA2, CAMKMT, STEAP3, PLA2G6, MCCC2, RAPGEF3, SNTG1, THSD7B, BRINP3, RAP2B, FRYL, HPDL, SPRY2, DUSP2, SLC2A5, MCRIP1, CACNA1H, GAS6, TCF20, HHIP, N4BP1, ERBIN, ANKRD42,
SHANK2, BICRA, LDLRAD2, SLC2A9, TMEM94, HSPA2, CHEK2, HSF1, LINC01560, TLE5, INHBB, MOB1A, MIS18BP1, MSLNL, CEBPZ, CAB39, SUSD5, LCMT2, HECTD3, DNMBP, PASD1, CALN1, ABHD8, ADAM10, KLHDC7A,
NKX2-2, PTPN12, PKN1, BHLHA9, UAP1L1, STRIP2, TPBG, MARVELD3, MPHOSPH8, KIRREL1, CHPF, PABPN1, MYBPHL, SATL1, SENP5, FOSL2, SPATS2L, SLC34A1, ASAP3, KIF15, ITGB4, SLC39A9, ARMH4, IFI16, PCNX3,
NEK3, HPSE, ACKR1, B3GNT3, CFAP97, NUCKS1, CD209, CENPB, OR6V1, CXorf66, IL7, SLC6A14, KICS2, SEC31A, KRTAP26-1, HNRNPA0, NF1, UMODL1-AS1, GALNT14, OTUD3, CEL, CTSH, POGK, KRT37, GRB7,
BCAS4, LOXL1, HAVCR2, TRIM7, TM7SF2, PP2D1, VENTX, IL10RA, SEPTIN11, CPNE2, RGS5, UBAP2, SORBS3, SLC35A1, DLL3, UPRT, PRR15L, NRP1, DRC7, DCN, TWIST2, BEST4, NXF3, NPDC1, NHLRC1,
HS3ST1, TAS2R3, WDR17, HOXB5, ATP1B2, LRRN4CL, SSBP2, FAM168B, TMEM38B, PTGR1, PRDM14, MYL5, PSRC1, KCNMB1, SLC35F6, ACSM4, TMEM210, ZNF556, KCNJ10, MANEAL, CLIC6, STX3, SLC6A3, NDUFA12, LYST,
TMC7, KCNC1, HAPSTR1, ASCL2, RUNX2, NGB, GAREM2, LRRC10, LATS1, PLIN2, NFYC, chr10Rand, QTRT1, PRR16, SLC16A2, ZNF382, PYCR2, DNM3, LIMD1, FLT3LG, TTBK1, KRT77, CNNM1, SOX12, TMEM255A,
TRIM52, CLCF1, FAM169A, CXXC4, CYP20A1, NDST3, ZFPL1, LZIC, DRC11, PAPPA2, POC5, CYP4F11, CFAP418, GSK3B, SMIM12, CMPK2, JOSD2, OR10V1, OR6M1, LIPE, ATG4C, DNAH9, MYLK, DLC1, UPK1A,
BBX, DNAJC4, PLEKHH3, ZNF223, GAA, MYEF2, TMPPE, SLC23A1, NCOA1, CR1L, ICA1L, CAD, SLC24A2, ASAP2, SYT12, STAT6, EPHA2, FAM43A, MLH1, PAWR, HTR2A, KAZALD1, CLDN2, SMAD2, SPR,
ARNT, FOXP3, MTF2, RIPPLY1, EDA, PEX11B, MYOM1, SNTN, SUMF1, SPATA16, OR13H1, TIRAP, SPIN3, IFIT1, IL36A, CXCR4, TSC1, FMO3, GRB10, MPLKIP, DGLUCY, MBD1, TRAF2, PLTP, EIF2S1,
NECAB3, CAMK1, MEX3C, SH3KBP1, SAMD8, SPARC, ITPR3, MN1, SAC3D1, GNAI3, NAGS, AP3B1, ULK2, TSPAN13, FHOD3, GPD2, GALNT6, SYTL5, ZNF335, SMR3B, SUPT20H, TRIM39, CNTN5, GRK3, ANKRD37,
TRABD, RP1, RHBDL1, NR5A2, CDH24, DHRS4, SH3GL3, TCTA, IRAG1, NFKBID, GABRA5, RGN, FBP1, SLFN12L, SLC6A18, XBP1, VSNL1, TMEM141, ERP29, ANKRD54, TACR3, LATS2, CBLC, SRSF7, SPTBN1,
GABRB3, RDH12, NOAZFP, ALDH16A1, AMBRA1, MSH2, SLC33A2, ASB10, C2orf69, PNPLA8, FDFT1, JUNB, TCF7L2, PRIM1, ASAH1, TMEM132E-DT, MTMR8, LIAT1, SDK2, LASP1, TATDN2, SERPINB10, PRKCD, NOBOX, ENGASE,
GIP, RNF187, CHKB, KRT32, UBASH3B, SNN, FURIN, TMEM119, RGS7, PTGDR2, ZHX1, STAT5B, OR52D1, PHF2, TTC39B, CADM3, ADD2, CLDN23, IGFALS, CPEB4, ANKEF1, CBFB, DUSP13B, CCDC177, TSPAN16,
MAP4K5, CDK15, MAP1LC3C, PEAK3, ADCY6, NMNAT1, DLG1, ZDBF2, THAP3, TRIM33, AK1, ACOT11, RBM5, B4GALNT1, MGAT3, GOLGB1, SRRD, MAGIX, HSP90B1, RAB11FIP2, SLC35H1, C12orf56, SH2D4B, YEATS4, GPR37,
HOXD1, LYZ, LANCL2, CCND3, ZFHX4, SIAH2, SULT1C2, DPF3, COL16A1, PTPRT, FKBP2, SLC26A6, HNRNPH2, GPR137, TERF2IP, CAMP, NEUROD6, ZP1, TTLL8, PRR34, NAT16, CSE1L, AGER, HMGCLL1, FEM1B,
PAPPA, UBL4A, TC2N, IGFL2, PIK3R1, ADAMTS18, BARX1, NUMB, PTCD2, ZBTB25, HAO2, THY1, LCP2, LAMB1, CHIC1, MCCD1, ADA2, ISLR, USP9Y, LRRN1, TSPYL6, ATF5, PLA2G7, APEX2, CARS1,
ZC4H2, SLC36A1, SYBU, ZBTB24, CWC27, SPSB2, NPBWR1, SYP, SCN5A, TMEM106C, SLC18A2, GPRC5D, ROPN1B, CS, REP15, ZNF649, DBX2, C8orf58, CYP8B1, LPAR5, IFRD2, AVPI1, ABHD16B, ARHGAP35, OTOR,
FOXP1, MDH2, AQP9, SELENBP1, OTOF, SAMD9, DSG1, NELL1, PIPOX, ARHGAP12, H1-7, NIT1, HK1, CCDC17, HLA-DOA, ITIH6, RIN3, ANGPTL4, CITED4, TRPM2, STK17A, TXNRD2, TMEM65, DUSP9, TENT2,
CDC42BPA, ACOT7, DNAH1, TRPC7, KLF1, MFAP5, SULT1C3, IGHMBP2, NPAS2, AMIGO2, ATP6V1E2, CTNNBIP1, ATP8B1, ZBTB47, PLEKHA1, BRDT, CFH, CYB561D1, FBXW12, FPGT, GNMT, LYZL4, RETREG3, AKR1E2, SPATA2,
MAP10, UGT2A1, PEX6, ULK4, CDR2, KLHDC3, ENKD1, SANBR, ANAPC5, FAM20C, ARSF, ATP11A, ZNF148, IMPA1, COL21A1, FAM171B, SEZ6L2, SLC30A5, ARHGEF37, PSPN, TENM3, HMX1, LRP4, GLB1L2, CMTM5,
MAN2B1, GRK2, ULK1, PLET1, KDM4B, ZNF619, RB1, RMC1, MGLL, CYP4F3, SPDYC, EOMES, TEKT4, HEY2, ARIH2, TMEM26, PATL2, SCFD2, RNF145, AQP11, CUEDC1, ANKFN1, SLC17A8, PHEX, MESP2,
BCORL1, CCDC125, FNDC9, ETNK1, APBA3, CDK12, XKR8, SOS1, SULT1A2, CHCHD2, ANKRD36C, IL2RA, SLAMF9, CCK, ROBO2, PTH2R, MMP17, B3GLCT, PLA2G4D, COPG2, SLC67A2, DOCK11, ASB16, AP2M1, LGI1,
HDIP1, INSRR, RAB19, LGI4, MIR1915HG, OBI1, CLDND1, ADIRF, UMODL1, CNDP1, EN2, SSUH2, TLR3, ACBD3, ACADL, PLOD3, XYLT2, GRM4, BTBD19, FBXL22, SOX6, ACAN, HPD, ANXA11, CCSER2,
GALNT16, ZDHHC9, IGF2BP3, HOXB3, PEBP4, ZNF768, OR6K2, SLC25A45, ARHGAP27, RALGAPB, NABP2, NGF, ERFE, GRIA3, RGS12, BHLHA15, RBL2, SNX9, IQCN, SH3RF1, DEPDC4, GPR4, ZMIZ2, FBN2, SLC35F2,
SRARP, WNK4, CAND1, WSCD2, KCTD7, GHRL, PLEKHH1, STK11IP, INS, CCDC62, APOF, GNL3L, UNC93A, SLC66A2, CHST3, COLEC11, PDLIM3, LAD1, SYCP1, IL1A, FBLIM1, PRPSAP2, TEPSIN, DUS4L, SARAF,
KRCC1, ALOX15B, SCAF4, DACT3, MRGPRF, ACTL6B, RNPEPL1, SYNE1, IGFL3, ECRG4, KIAA1614, SYTL4, TSC22D4, CDC5L, OR12D3, DNAH8, ZNF512, HPCAL4, MFSD1, RHOC, MVB12A, IL37, SNAPIN, CTSC, PLEKHO1,
TBC1D2B, DCC, RAB33A, PON1, TMCO5A, UQCC2, CHRM1, SCG5, ST3GAL6, NRK, SERPINC1, LRRC25, SLC22A3, PACRG, SPMIP4, TP53I3, ACY1, MTRF1, ALX4, VSX2, TMPRSS11D, ERC2, KDM5A, SEMA7A, WDR43,
DAZAP1, FSD2, WNK2, PXYLP1, NLRP7, AGBL3, PROK1, CARD14, LRTOMT, DORIP1, CDC23, FADS6, TMEM59, H3C8, STOX2, AMER1, DNASE1L2, APLNR, FAM170B, ANKS1A, FAM107A, COL10A1, DISP2, BRD4, PTCHD1,
APOD, MAP7D1, KHK, APCDD1, COL3A1, MPV17L2, SERHL2, DENND3, DHRS13, TMEM63B, SLC25A27, CAP1, PSD3, KY, DYSF, IL27RA, NKX3-2, MAP7D2, STON2, CNNM3, ROCK1, TMEM253, DCLK2, AGGF1, CDC25C,
CDO1, SLC4A7, SENP8, CCNO, VWA3B, MSRB3, MRPL10, FXYD4, SCG3, ZNF276, C5AR2, KIAA1549L, GRXCR2, DTX3L, KLHL2, RPS19BP1, SGPP1, MET, DGKH, TMEM165, NLRP2, RIMOC1, NINJ1, ZNF346, SCAMP3,
BTBD16, DTD1, PIWIL3, HSPA12A, R3HDM4, GABRG1, SRCIN1, GKN2, SAP30L, TMEM170B, CRACR2A, SYT11, JRKL, SPTBN2, SP1, EXO1, MAP2K2, IL1RN, BUB1B, FHIP2B, USP44, TCEAL4, LRRC8D, MXI1, GEM,
FMNL2, CR1, CATSPER2, NEK6, OR5B12, KRTAP10-4, MBLAC1, ZDHHC3, OR52J3, CLK2, NEK11, OTX1, SYNE3, TRIM55, MICAL2, ZYG11A, CA5B, HELZ, TSC2, UBXN10, UBE2D1, LTBP2, CCR3, OR4C6, RPH3A,
AHCTF1, FLI1, LDLRAD4, FOXD3, TNFRSF12A, ANKDD1B, EXT1, RAPGEF1, COL17A1, CMIP, ACOX2, USF3, METTL6, ACAA1, ANXA7, BRWD3, GHR, DIABLO, WFDC1, MAGEB10, TSPOAP1, SULT4A1, NEU1, ASTE1, PARP12,
NT5C1A, COL12A1, MPHOSPH10, BPHL, TMEM208, USP46, PPT2, FBXO42, AKIP1, UBQLN2, TRIM68, METTL25, MAGI3, TMEM270, SLC29A4, SLC4A9, APCS, RIPK1, SBSPON, TMEM205, CFAP69, PDE6A, UTF1, CRYBA2, DENND4B,
TMEM74B, KBTBD6, RSBN1L, TMEM225, NTHL1, RALGAPA1, KRTAP24-1, SOCS3, KANK1, SYNPO, YIPF6, GNAS, RRAGA, LRRC72, TMEM109, NMRK2, ARSJ, NOP58, FLCN, HES1, CD81, ANO10, RBM25, PARPBP, KCNE1,
KCNN3, ABCB8, SAPCD1, GOSR1, RABGAP1L, TXNRD1, TSACC, FTO, GRAMD1A, SLC51B, RASSF2, MRFAP1, PLG, MTFR2, CREBZF, IFT52, ADGRF3, NIPAL3, NLRP10, RAET1E, ABLIM2, NSUN5, SUPT6H, BIVM, HOXD8,
LY6G6F, C1orf50, USP31, MID1, AGO3, POU5F2, WDSUB1, BMPR2, ACTN2, IL12B, CHI3L2, STRN3, DRC10, CENATAC, QPCT, HNRNPF
